BB-41-XE67_10uM
Homo sapiens, Harmonizome dataset NIBR DRUG-seq U2OS MoA Box Gene Expression Profiles

Dose=10uM, (3R)-3-[6-(2-fluoro-4-methylphenyl)pyridazin-3-yl]oxy-1-azabicyclo[2.2.2]octane, Nicotinic alpha7 Agonists targeting CHRNA7 (Novartis, 50914969)

Link: https://pubchem.ncbi.nlm.nih.gov/compound/50914969
Set type: drug perturbation
Association: gene-drug perturbation associations by differential expression of gene following drug perturbation
Measurement: gene expression by RNA-seq

Increased expression (42):
- GAPDH (glyceraldehyde-3-phosphate dehydrogenase)
- RPS16 (ribosomal protein S16)
- MYL6 (myosin light chain 6)
- MYL2 (myosin light chain 2)
- UBC (ubiquitin C)
- RPS5 (ribosomal protein S5)
- TMSB10 (thymosin beta 10)
- VPS4A (vacuolar protein sorting 4 homolog A)
- RPLP0 (ribosomal protein lateral stalk subunit P0)
- DAD1 (defender against cell death 1)
- PPIH (peptidylprolyl isomerase H)
- MRPL52 (mitochondrial ribosomal protein L52)
- GSTP1 (glutathione S-transferase pi 1)
- TRAP1 (TNF receptor associated protein 1)
- ZNF90 (zinc finger protein 90)
- RPS18 (ribosomal protein S18)
- CDC20 (cell division cycle 20)
- S100A2 (S100 calcium binding protein A2)
- RPS3 (ribosomal protein S3)
- S100A6 (S100 calcium binding protein A6)
- RPS7 (ribosomal protein S7)
- EIF5AL1 (eukaryotic translation initiation factor 5A like 1)
- BAG6 (BAG cochaperone 6)
- TRAF7 (TNF receptor associated factor 7)
- COX8A (cytochrome c oxidase subunit 8A)
- ROMO1 (reactive oxygen species modulator 1)
- NIM1K (NIM1 serine/threonine protein kinase)
- BLVRB (biliverdin reductase B)
- MYL9 (myosin light chain 9)
- RPN1 (ribophorin I)
- C12orf57 (chromosome 12 open reading frame 57)
- PPIC (peptidylprolyl isomerase C)
- SCO2 (synthesis of cytochrome C oxidase 2)
- GNG5 (G protein subunit gamma 5)
- RPL18A (ribosomal protein L18a)
- KRT17 (keratin 17)
- THOC6 (THO complex subunit 6)
- HMGA1 (high mobility group AT-hook 1)
- RPL37A (ribosomal protein L37a)
- TNNT1 (troponin T1, slow skeletal type)
- NOP16 (NOP16 nucleolar protein)
- ECI1 (enoyl-CoA delta isomerase 1)

Decreased expression (17):
TOMM7, RPL23A, RPS27A, JPT1, RPL34, CYCS, NBEAL1, HDGFL3, MRPL46, RPS23, DEPP1, UHRF1, NME1-NME2, ZWILCH, SMIM10L1, RPS8, MAPK14
